# Influence Of Hdac4 Reduction On Expression In 9 Wk WT Mice GSE38218

Organism: Mus musculus
Source: Enrichr library HDSigDB Mouse 2021
Set type: gene signatures collected for Huntington's disease research
Resource: https://www.hdinhd.org/

Genes (193):
Trdn, Hspa1b, Sema3c, Ptprm, Frmd3, Sall3, Tubb6, Spon1, Slco5a1, Pcnp, Pde1c, Kcnb1, Zic3, Gpsm1, Kank3, Wwp1, Homer2, Kcnip1, Rragd, Epha6, Pcca, Tbx21, Pcdh19, Rep15, Th,
Afap1l2, Dlx6, Btg1, Ramp1, Dlx1, Sec14l1, Tshz1, Ccn4, Irs1, Eepd1, Upk1b, Svil, Dnah9, Trim67, Lcp2, Mbd2, Cbll1, Mgst2, Spx, Arhgap22, Pam, Cys1, Prm1, Rcvrn, Lrg1,
Cd200, Ppp3cc, Shisa3, Chl1, Sh3bgrl2, Hip1, Rab43, Fam204a, Aqp6, Slit1, Crebzf, Cited2, Cacng5, Cpa6, Ptpru, Tenm2, Prdm8, Meis2, Armc9, Ablim3, Spata3, Rasa1, Fam20c, Rab37, Hmgb2,
Gpsm2, Spaar, Mycl, Acbd7, Cdhr1, Pdlim7, Pcp4l1, Sp8, Cdca7, Mtus1, Csf2rb2, Igsf3, Gpc2, Ppargc1a, Apold1, Csdc2, Lima1, Rmdn1, Pcbp3, Tuba8, Eya4, Bhlhe22, Syt13, Pbx3, F12,
Hdac4, Lrrtm3, Usp40, Cry1, Eomes, Eml5, Lipa, Grip2, Plbd1, Tll1, Asb1, Adk, Ntn4, Igfbpl1, Lypd4, Il2rg, Smtnl1, Kif1a, Chn2, Angptl1, Ankrd29, Ms4a15, Abcb10, Snx7, Map3k1,
Dlx2, Dcx, Ampd2, Scube2, Snorc, Lgr5, Nppa, Aqp3, Ncapd2, S100a5, Stard8, Igf1, Sprn, Stk38l, Rhcg, Sfrp2, Tmod1, Tmpo, Far1, Nav2, Mettl27, Spsb4, Sox4, Pofut4, Filip1l,
Peli2, Smim10l1, Pptc7, Nmb, Prss23, Itpripl2, Edn1, Pacsin2, Trim42, Ptprk, Kctd14, Trim62, Deptor, Mitf, Stoml3, Ppp1cc, Ubash3b, Rassf4, Stk25, Rnd3, Aqp11, Kat2b, Arg2, Hey2, Pcp4,
Plekha2, Pknox1, Dennd2a, Fastkd3, Grm4, Abi3bp, Kctd4, Fam184a, Upp1, Prdm1, Dlx5, Slc2a3, Slc7a14, Fbxo3, Shb, C1ql3, Rnase10, Col24a1

Study: GSE38218
